Gene set: CPC013 HEPG2 6H-BRD-K69569876-10.0
Species: Homo sapiens
Database: Enrichr library LINCS L1000 Chem Pert
Set type: genes differentially expressed after treatment with a drug or compound
Resource: https://clue.io/

Up-regulated or higher (44):
AJAP1, ALDH3B1, ANAPC5, ANGPT2, AOAH, APOA1, ARFRP1, ARHGAP28, ARHGAP35, ATXN7L1, BAZ2A, BCAP29, BRD3OS, BRF2, CACNA1D, CENPQ, CLCNKB, CLEC16A, CRB1, CWH43, CYP2R1, DMAC2, FGA, FZD2, GABRP,
GM2A, GRK4, GYG2, HAX1, HBB, HEXIM1, HTR3A, INHBE, KLHL35, MAOB, OLFML1, PRY, SNAP25, STUB1, TM9SF3, TMPRSS3, ZDHHC6, ZNF10, ZNF132

Down-regulated or lower (36):
ABCA5, ABCA6, ABR, ADRA2A, ADRB3, AHR, ALOX5AP, ANK1, ASIC2, CAPN10, CCDC33, CCDC40, CCL5, CDC14B, CDV3, CEND1, CEP85, CR2, DCP1A, DCPS, DNAJC4, DOCK6, FBXO9, FIS1, GFAP,
GMFB, HAS1, IDS, IKBKB, KYAT3, NRSN2, PPP2R3C, PSMB5, SEC22B, SGCB, UBE2J1
